Organism: Mus musculus
Source: Enrichr library RNA-Seq Disease Gene and Drug Signatures from GEO
Set type: genes differentially expressed between conditions of a GEO RNA-seq study
Resource: http://www.ncbi.nlm.nih.gov/geo/

Up-regulated or higher (499):
Fyb2, 2200002D01Rik, Armh4, 4930444P10Rik, Cfap20dc, Siglecl2, Dmtf1l, Scart2, 9330159F19Rik, Creb5, Abcb1a, Ackr1, Adamts5, Adgrv1, Adra1a, Adra1b, Adra2a, Aldh1a3, Alox12, Amotl1, Ank2, Apoe, Apol10a, Apol11b, Aqp7,
Ar, Arg1, Arhgap6, Asphd1, Atg4c, Atp2b4, Atp6v0d2, Atp6v0e2, Atp8b4, Auts2, AW822252, B430203G13Rik, Treml6, B4galt6, Bace1, Barx1, Basp1, BC048546, Bcl11a, Bcl3, Bex4, Bhlhe41, Bicc1, C1qa, C1qb,
C1qc, C1ra, C3, C4b, Ca4, Cacna2d1, Cacng4, Cadm1, Calb1, Cald1, Caps2, Ca5b, Castor2, Cavin1, Ccdc122, Ccdc18, Ccdc191, Ccdc50-ps, Ccdc63, Ccdc88a, Cck, Ccl6, Ccl8, Ccl9, Ccr1,
Ccr2, Cd200r3, Cd52, Cd59a, Cdh11, Cdk15, Cfap65, Cfh, Cfp, Chd7, Chpt1, Chst2, Cish, Clcn7, Clec10a, Clec4a1, Clec7a, Clrn1, Cmtm8, Cnga1, Cntnap2, Col14a1, Col6a1, Colec12, Cp,
Cpa3, Cpeb3, Cped1, Crb1-ps, Crhbp, Csf1r, Csgalnact1, Ctcfl, Ctla4, Ctsh, Cwh43, Cx3cr1, Cxcl12, Cxcl13, Cxcl14, Cxcl9, Cyp1b1, Cyp2j6, Cyp39a1, Ferry3, Dab2, Dcn, Ddx3y, Dgka, Dkk2,
Dlx6, Dmxl2, Dnah9, Dpysl3, Dst, Dtna, Dusp23, Dusp3, Ebf1, Efhd1, Eif2s3y, Elavl2, Emp1, Emx2, Enpp2, Epas1, Epha5, Errfi1, F10, F5, Fabp4, Fam124a, Fan1, Fcer1a, Fcgr2b,
Fcgr4, Fcgrt, Ffar2, Fgf15, Fgf23, Fgf9, Fn1, Fndc5, Fosl2, Fpr2, Frmpd3, Frrs1l, Gabra2, Gabra4, Gabrb1, Gal3st3, Gas6, Gatm, Gda, Ggt5, Ghdc, Gigyf1, Gja1, Gjb6, Gje1,
Csnk2a1-ps3, GM10038, Gm10134, GM10172, Gm10221, Gm10288, Gm10563, GM10718, Gm11225, Gm12254, Gm12346, Zfp991, Gm13340, Gm14741, Gm14914, Gm15071, Gm15185, Gm15304, Gm15515, Gm15807, Gm15823, Gm16072, Ifi203-ps, Gm16867, Gm17132,
Gm17333, Gm19087, Gm20589, Mtrnr2l7, GM21897, Gm2244, Anxa11, Gm28438, Gm28439, Gm29072, Gm37102, Gm3755, Gm4034, Gvin2, Gm45015, Gm4956, Gm4962, Gm6092, Gm6741, Gm7334, Gm7389, Gm8258, Rps27a-ps3, Gm9742, Gm9797,
GM9864, Gm9892, Gnaq, Gnat1, Gnaz, Gng11, Gpc4, Gpc6, Gpr37, Gpx3, Grb10, Gulp1, Gvin1, Gxylt2, H4c16, Hk2, Hmga2, Hmox1, Hoxb4, Ifit1, Ifitm1, Igf1, Igf2, Igfbp2, Igfbp5,
Igkc, Igsf11, Iigp1, Il18rap, Il7r, Inpp4b, Insrr, Invs, Irag1, Ism1, Itga2b, Itgb6, Itsn2, Jag1, Kcna2, Kcne4, Kcnh7, Kctd12, Klhl31, Klre1, Kmo, Kyat3, Lamc1, Lgi1, Lhx5,
Lilrb4a, Lratd1, Lrif1, Lrrc17, Lrrc7, Luzp1, Ly86, Lypd6b, Lyve1, Lyz2, Mamdc2, Marco, Mcc, Mcpt8, Megf11, Meis2, Mertk, Slc60a2c, Mgll, Mgp, Mlip, Ifi211, Moxd1, Mpeg1, Mphosph8,
Mrc1, mt-Atp6, mt-Atp8, mt-Co1, mt-Co2, mt-Nd1, mt-Nd2, mt-Nd3, mt-Nd4, mt-Nd4l, mt-Nd5, mt-Nd6, Mylk, Mylk4, Mzf1, Ncam1, Ncan, Ncoa4, Niban1, Nid1, Nid2, Nkapl, Nkx2-1, Nol3, Npffr1,
Nr2f1, Nr2f2, Ear2, Nrp2, Ntm, Ntrk2, Ogfrl1, Otx2, Ovgp1, Oxt, P4ha2, Pard3, Pawr, Pax6, Pcdhb13, Pclo, Pdgfa, Pdk4, Pf4, Phactr1, Phex, Phlda1, Pira2, Pkp4, Pla2g2d,
Pla2g7, Plek, Plod2, Plp1, Plpp1, Plppr4, Plxna2, Plxna4, Pou1f1, Pou2f2, Pou3f3, Ppbp, Ppic, Ppp2r3a, Prdm9, Prex2, Prkaa2, Prkag3, Prkce, Proser2, Prss34, Prune2, Psg19, Psme2b, Ptafr,
Pten, Ptpn13, Pygo1, Rab34, Rab3c, Rai14, Rapgef4, Rassf4, Rgs1, Rgs18, Rgs7bp, Rhoj, Rhox8, Robo1, Rorb, RP23-154H18, RP23-221P20, RP23-296K6, RP24-462N24, Rpl10-ps3, Rpl17-ps8, Rpl28-ps2, Runx1t1, Runx2, S1pr3,
Saa3, Samhd1, Sash1, Sass6, Satb2, Scel, Scin, Scn3a, Scrn1, Selenop, Serpina3f, Serpina3g, Serpina3n, Serpinb8, Serping1, Sfta2, Sh3bgrl2, Shank1, Slc16a7, Slc1a3, Slc25a42, Slc35f1, Slc39a2, Slc40a1, Slc6a1,
Slc7a13, Slc7a8, Slc9a2, Slfn1, Slit2, Slitrk2, Smoc2, Smpd3, Smtn, Socs2, Sod3, Sowahc, Sox11, Sox9, Sp8, Spef2, Spink13, Spon1, Spp1, Spry2, Stc1, Stox2, Stra6, Stxbp6, Sv2c,
Syk, Synpo2, Sytl2, Tanc2, Tbata, Tbcel, Tbx18, Tceal8, Tcf7l2, Trgc1, Trgv4, Tfap2a, Tfec, Tfpi, Thbs1, Thsd7a, Tifab, Timp3, Tirap, Tmc1, Tmem47, Tmem82, Tnfrsf13c, Tnfsf15, Trank1,
Trbv5, Trim5, Tsga13, Tubb1, Ubd, Uggt2, Usp17la, Uty, Vcam1, Vdr, Vwa5b1, Vwa5b2, Wfdc17, Wnt4, Wt1, Wwc1, Zbtb20, Zeb2, Zfhx3, Zfp811, Zfp827, Zim1, Zmat1, Zfp113

Down-regulated or lower (498):
Actb, Actg1, Actn1, Actr3, Adam19, Akr1a1, Akt1, Aldoa, Anapc5, Ankrd13a, Anp32a, Anp32b, Anp32e, Anxa2, Arf1, Arhgdia, Arhgdib, Arpc2, Arpc3, Atp1a1, Atp1b3, Atp2a3, Atp5f1a, Atp5f1b, Atp5mc3,
Atp5mg, Atp5pb, Atp5pd, Atp6v0c, B2m, Brd4, Brd7, Btf3, Bzw1, Bzw2, Calm1, Calm2, Calr, Camp, Canx, Capns1, Caprin1, Capzb, Cbx3, Ccnd3, Ccni, Cct2, Cct3, Cct5, Cct7,
Cct8, Cd164, Cd24a, Cd3d, Cd3e, Cd3g, Cd4, Cd82, Cd8a, Cdk2ap1, Cdv3, Celf2, Cfl1, Chchd2, Chd4, Clic1, Cnbp, Coro1a, Cox4i1, Cox5a, Cox5b, Cox6a1, Cox7a2l, Cox8a, Coxfa4,
Cpsf6, Cs, Csrp1, Ctbp1, Ctse, Nopchap1, Dazap2, Ddb1, Ddx39b, Ddx3x, Ddx46, Ddx5, Desi1, Dhx9, Dtx1, Dut, Dynlt1b, Eef1a1, Eef1b2, Eef1g, Eef2, Eif1, Eif2s2, Eif2s3x, Eif3a,
Eif3b, Eif3c, Eif3f, Eif3h, Eif3i, Eif3k, Eif3m, Eif4a-ps4, Eif4a1, Eif4b, Eif4g1, Eif4g2, Eif4h, Eif5, Eif5a, Endou, Eno1, Eno1b, Ewsr1, Ezr, Fau, Fbl, Fkbp5, Flna, Fth1,
Ftl1, Fus, Gapdh, Gdi2, Gm10123, Erhrt-ps, Gm10156, Gm10163, Gm10175, Gm10275, GM11518, Gm12918, Gm13237, Gm13456, Gm15427, Gm15459, Gm15500, Rpl35rt, Gm21092, Gm21596, Gm266, Gm28661, Gm29216, Gm5641, Gm6311,
Rps7-ps3, Gm7536, Gm8355, Gm8730, Gm8797, Gm9794, Gm9843, Gnai2, Gnai3, Gnas, Gnb1, Got2, Grk2, H2-D1, H2-T10, H2-T22, H2ax, H2az1, H3f3a, H3f3b, Hba-a1, Hba-a2, Hbb-bs, Hbb-bt, Hdgf,
Hint1, H2ac23, H13, Hmga1, Hmgb1, Hmgb2, Hmgn2, Hnrnpa0, Hnrnpa1, Hnrnpa2b1, Hnrnpa3, Hnrnpab, Hnrnpc, Hnrnpd, Hnrnpf, Hnrnpk, Hnrnpl, Hnrnpm, Hnrnpu, Hnrnpul1, Hsp90aa1, Hsp90ab1, Hspa8, Hspa9, Hspd1,
Ikzf1, Itm2b, Kif5b, Klf13, Kpnb1, Laptm5, Larp1, Lat, Lck, Lcp1, Ldha, Lef1, Lgals9, Limd2, Lman2, Ly6e, Macroh2a1, Maz, Mcm7, Mdh2, Med21, Metap2, Mia2, Mif, Mlf2,
Morf4l1, Msn, mt-Co3, mt-Cytb, Mta2, Mtdh, Mtmr9, Mybbp1a, Myh9, Myl12b, Myl6, Naca, Nap1l1, Ngp, Nme1, Nono, Nop53, Nop58, Notch1, Nphs1, Npm1, Nsa2, Nucks1, Nucleolin, Nudc,
Oaz1, Odc1, P4hb, Pa2g4, Pabpc1, Pabpc4, Pcbp1, Pcbp2, Pcna, Pdap1, Pdcd4, Pdia3, Pfn1, Pgk1, Phgdh, Gpi1, Pkm, Pnn, Polr2a, Ppia, Ppib, Ppig, Ppm1g, Ppp1ca, Ppp1cc,
Ppp1r14b, Ppp2ca, Ppp2r1a, Ppp2r5a, Prelid1, Prkar1a, Prmt1, Prpf8, Psap, Psma2, Psma4, Psmb1, Psmb3, Psmb8, Psmd1, Psmd3, Psmd8, Psme3, Ptbp1, Ptma, Ptp4a2, Ptprc, Ptprcap, Rab11b, Rac1,
Rac2, Rack1, Raly, Ran, Ranbp1, Rapgef1, Rbbp4, Rbbp6, Rbbp7, Rbm17, Rbm25, Rbm3, Rbm39, Rcc2, Rcsd1, Rhoa, Rnaset2b, RP23-179K7, Rpl10, Rpl10a, Rpl10a-ps1, Rpl11, Rpl12, Rpl13, Rpl13a, Rpl14,
Rpl14-ps1, Rpl15, Rpl17, Rpl18, Rpl18a, Rpl19, Rpl21, Rpl22, Rpl23, Rpl23a-ps3, Rpl23a, Rpl24, Rpl26, Rpl27, Rpl27a, Rpl28, Rpl28-ps1, Rpl29, Rpl3, Rpl30, Rpl31, Rpl32, Rpl34-ps1, Rpl35, Rpl35a, Rpl36,
Rpl36a, Rpl36al, Rpl37, Rpl37a, Rpl37rt, Rpl38, Rpl39, Rpl4, Rpl41, Rpl5, Rpl6, Rpl7, Rpl7a, Rpl8, Rpl9, Rplp0, Rplp1, Rplp2, Rpn1, Rpn2, Rps10, Rps11, Rps12, Rps12-ps3, Rps12-ps4,
Rps13, Rps14, Rps15, Rps15a, Rps16, Rps17, Rps18, Rps19, Rps2, Rps20, Rps21, Rps23, Rps23-ps1, Rps24, Rps25, Rps26, Rps27, Rps27a, Rps28, Rps29, Rps3, Rps3a1, Rps3a3, Rps4x, Rps5,
Rps6, Rps6-ps4, Rps7, Rps8, Rps9, Rpsa, Rpsa-ps10, Rrm1, Rrp1, S100a8, S100a9, Scd2, Sec61a1, Serbp1, Serf2, Serinc3, Set, Sf1, Sf3b1, Sf3b2, Sfpq, Sh3kbp1, Slc25a3, Slc25a5, Slc29a1,
Smarcc1, Smarce1, Snrnp70, Snrpe, Sod1, Son, Sox4, Spint2, Srgn, Srp9, Srrm1, Srrm2, Srsf11, Srsf2, Srsf3, Srsf5, Ssb, Ssr3, Ssrp1, Stmn1, Strap, Sumo2, Sumo3, Supt16, Tap2,
Tcf12, Tcf7, Tcp1, Them6, Thy1, Timm23, Tkt, Tle3, Tle5, Tmbim6, Tmed2, Tmsb10, Tomm20, Tpi1, Tpm3, Tpt1, Tram1, Trbc2, Trbv15, Trim28, Trp53i11, Trp53inp1, Tuba1b, Tubb5, Tubb4b,
Txn1, U2af1, U2af2, Uba1, Uba52, Ubb, Ube2d3, Ube2s, Ucp2, Uqcr11, Uqcrc1, Vcp, Vdac1, Vim, Wdr26, Xrcc6, Ybx1, Ywhae, Ywhaz, Zfp36l2, Zfp91

Gene list: UTX Bone marrow Knockout GSE56690
Study: GSE56690
